Organism: Homo sapiens
Source: Harmonizome dataset DeepCoverMOA Drug Mechanisms of Action
Set type: drug perturbation
Association: gene-small molecule associations by differential expression of gene following small molecule perturbation
Measurement: protein expression by mass spectrometry

High expression (99):
ALDH1L2, APOE, ANKRD24, C4BPA, F10, MFGE8, LPIN1, ODF2L, HMGCR, ADCY10, HMGCS1, HAS3, INPP5J, ASTE1, SQLE, F5, SLC4A3, RPL26, SAXO6, DNM1, SCD, LSM11, DHDDS, MID2, TIGD1,
MSMO1, ABCD4, SPC24, ZNF275, ZNF511, NEK4, DHRS3, RHBDD1, IDI1, ACTBL2, CEP112, ZBTB41, HES1, CDKN1A, ZDHHC3, NDFIP1, OSMR, ZHX3, GLMP, ONECUT2, FAT3, NUS1, SNRPF, COQ3, PTMA,
SLC26A2, ZNF267, TMTC4, SLC10A4, RNF185, BIRC5, TINAGL1, SOX4, KIF23, JAK2, DPY30, PNKD, ARHGEF4, SPRTN, FDFT1, ABCC5, CCDC85B, LEPROTL1, TBC1D32, PPME1, CD58, H1-2, CHSY3, PAFAH1B2, ERCC8,
GORASP1, LANCL3, DRC4, ZNF576, DUOX1, SLC31A1, SMIM12, DPF1, FANCL, KLHL18, RACGAP1, ZNF692, WSB2, FBXO41, LRP6, SLC49A4, HSD17B7, RGL2, TP53, ITPRIPL2, ATF3, USP20, CYP24A1, B3GNT2

Low expression (100):
DNAH2, RHBDF1, ANO8, KRT222, ESYT2, ZBED6, BTBD3, ZNF778, SLC2A4RG, CSNK1G2, ZNF652, MTSS1, PROSER1, MITD1, PROS1, PKHD1, STOML1, COBL, AZGP1, MKRN4P, ATXN1L, GLB1L2, PIP, PMF1, ZNF77,
PIK3CD, FGFR4, NCOA1, NTAQ1, ZNF600, CCN2, FAM171A2, BDH2, PTPRD, MAPK7, SAMD12, SHC4, SNAP91, TBC1D16, GNAZ, ADM, OGFOD2, GORAB, TMX2, MAP2, SH3D19, RGS12, LIPH, FTL, C6orf132,
ZNF518A, EPHA5, HPCAL4, NR3C1, TSC22D2, HKDC1, FBF1, FAT4, ARHGAP21, DCLRE1A, TPST2, XYLT2, TRHDE, PRRG1, SLC35A3, TRAF5, TMPPE, RCAN3, HGFAC, MEF2A, PACSIN1, CHKB, KLHL27, SNX21, ZNF480,
CUL9, SLC71A2, QSOX1, KCTD18, ZIC2, TIMM9, SLC6A9, ANKRD2, TAB3, ZFYVE26, DIP2C, PRMT6, CPN1, PCTP, ATP9A, SLC41A3, ZNF430, SAYSD1, AXL, CUBN, BSN, EPHB3, LYRM1, ANGPTL4, ABRAXAS1

Gene set: TMN 355
Link: https://pubchem.ncbi.nlm.nih.gov/compound/44249042
